Organism: Homo sapiens
Source: Enrichr library LINCS L1000 Chem Pert
Set type: genes differentially expressed after treatment with a drug or compound
Resource: https://clue.io/

Up-regulated or higher (51):
- ABHD2 (abhydrolase domain containing 2, acylglycerol lipase)
- ZNF329 (zinc finger protein 329)
- CETN3 (centrin 3)
- CLEC4M (C-type lectin domain family 4 member M)
- KAT6B (lysine acetyltransferase 6B)
- HTR5A (5-hydroxytryptamine receptor 5A)
- ZXDB (zinc finger X-linked duplicated B)
- NOS3 (nitric oxide synthase 3)
- BAHCC1 (BAH domain and coiled-coil containing 1)
- PRR5 (proline rich 5)
- LOX (lysyl oxidase)
- KDM4B (lysine demethylase 4B)
- HDAC6 (histone deacetylase 6)
- ZXDC (ZXD family zinc finger C)
- C5 (complement C5)
- ATF7IP (activating transcription factor 7 interacting protein)
- GNPAT (glyceronephosphate O-acyltransferase)
- LRPAP1 (LDL receptor related protein associated protein 1)
- CFLAR (CASP8 and FADD like apoptosis regulator)
- HEMK1 (HemK methyltransferase 1, mitochondrial release factors N(5)-glutamine)
- ETV2 (ETS variant transcription factor 2)
- PHKG2 (phosphorylase kinase catalytic subunit gamma 2)
- FBXL12 (F-box and leucine rich repeat protein 12)
- NFKBIE (NFKB inhibitor epsilon)
- AMDHD2 (amidohydrolase domain containing 2)
- SNHG20 (small nucleolar RNA host gene 20)
- ADRA1A (adrenoceptor alpha 1A)
- KCNMA1 (potassium calcium-activated channel subfamily M alpha 1)
- IGFBP1 (insulin like growth factor binding protein 1)
- DST (dystonin)
- ESR1 (estrogen receptor 1)
- FAM149A (family with sequence similarity 149 member A)
- CLDN7 (claudin 7)
- APEH (acylaminoacyl-peptide hydrolase)
- CAPN9 (calpain 9)
- ADH5 (alcohol dehydrogenase 5 (class III), chi polypeptide)
- TBC1D1 (TBC1 domain family member 1)
- IL16 (interleukin 16)
- ZSCAN2 (zinc finger and SCAN domain containing 2)
- OR10J1 (olfactory receptor family 10 subfamily J member 1)
- CCL18 (C-C motif chemokine ligand 18)
- ZSCAN18 (zinc finger and SCAN domain containing 18)
- DDX28 (DEAD-box helicase 28)
- CA4 (carbonic anhydrase 4)
- ADAM28 (ADAM metallopeptidase domain 28)
- ZWILCH (zwilch kinetochore protein)
- FBXO9 (F-box protein 9)
- GDF3 (growth differentiation factor 3)
- JPT2 (Jupiter microtubule associated homolog 2)
- DLEC1 (DLEC1 cilia and flagella associated protein)
- ATP2B1 (ATPase plasma membrane Ca2+ transporting 1)

Down-regulated or lower (21):
AKT3, AP3S2, BABAM2, C6orf62, CDKN2D, CNIH1, EID1, ELK4, GATA3, GLRX, HADHA, IPO13, OPLAH, PRAF2, PSMA7, PTPRF, RECK, RPL28, SOX11, XBP1, ZC2HC1C

Gene list: CPC007 A549 6H-BRD-K70415218-10.0
